Set: CPC006 COV644 6H-vorinostat-11.1
Species: Homo sapiens
Database: Enrichr library LINCS L1000 Chem Pert
Set type: genes differentially expressed after treatment with a drug or compound
Resource: https://clue.io/

Up-regulated or higher (105):
- ABR (ABR activator of RhoGEF and GTPase)
- ACSL3 (acyl-CoA synthetase long chain family member 3)
- ACTN2 (actinin alpha 2)
- ADAM22 (ADAM metallopeptidase domain 22)
- ADAM23 (ADAM metallopeptidase domain 23)
- ADCK2 (aarF domain containing kinase 2)
- AHCYL2 (adenosylhomocysteinase like 2)
- AKR1C2 (aldo-keto reductase family 1 member C2)
- ALAS1 (5'-aminolevulinate synthase 1)
- ALMS1 (ALMS1 centrosome and basal body associated protein)
- ANGPTL2 (angiopoietin like 2)
- ANKRA2 (ankyrin repeat family A member 2)
- APAF1 (apoptotic peptidase activating factor 1)
- APOE (apolipoprotein E)
- ARL4C (ARF like GTPase 4C)
- ASRGL1 (asparaginase and isoaspartyl peptidase 1)
- ATRX (ATRX chromatin remodeler)
- ATXN10 (ataxin 10)
- ATXN2L (ataxin 2 like)
- AURKA (aurora kinase A)
- BBIP1 (BBSome interacting protein 1)
- BMP15 (bone morphogenetic protein 15)
- BZW1 (basic leucine zipper and W2 domains 1)
- C10orf95 (chromosome 10 open reading frame 95)
- C11orf71 (chromosome 11 open reading frame 71)
- C1QBP (complement C1q binding protein)
- CACNG4 (calcium voltage-gated channel auxiliary subunit gamma 4)
- CACNG5 (calcium voltage-gated channel auxiliary subunit gamma 5)
- CALCRL (calcitonin receptor like receptor)
- CAPRIN1 (cell cycle associated protein 1)
- CCDC144A (coiled-coil domain containing 144A)
- CCDC59 (coiled-coil domain containing 59)
- CCNA1 (cyclin A1)
- CD6 (CD6 molecule)
- CD80 (CD80 molecule)
- CEP72 (centrosomal protein 72)
- CEP85 (centrosomal protein 85)
- CGREF1 (cell growth regulator with EF-hand domain 1)
- CH25H (cholesterol 25-hydroxylase)
- CHRNA2 (cholinergic receptor nicotinic alpha 2 subunit)
- CHRNA3 (cholinergic receptor nicotinic alpha 3 subunit)
- CLEC7A (C-type lectin domain containing 7A)
- COL4A3 (collagen type IV alpha 3 chain)
- COPS7B (COP9 signalosome subunit 7B)
- COPS8 (COP9 signalosome subunit 8)
- CPNE6 (copine 6)
- CTBP2 (C-terminal binding protein 2)
- CTSS (cathepsin S)
- CYP1A2 (cytochrome P450 family 1 subfamily A member 2)
- DEGS1 (delta 4-desaturase, sphingolipid 1)
- DENND5B (DENN domain containing 5B)
- DENR (density regulated re-initiation and release factor)
- DNAH3 (dynein axonemal heavy chain 3)
- DNASE1L3 (deoxyribonuclease 1L3)
- DNMT3L (DNA methyltransferase 3 like)
- DPT (dermatopontin)
- DR1 (down-regulator of transcription 1)
- DUSP1 (dual specificity phosphatase 1)
- ELK1 (ETS transcription factor ELK1)
- GADD45A (growth arrest and DNA damage inducible alpha)
- GALR2 (galanin receptor 2)
- GFUS (GDP-L-fucose synthase)
- GOLGA1 (golgin A1)
- GRK6 (G protein-coupled receptor kinase 6)
- GTF2H3 (general transcription factor IIH subunit 3)
- H4C6 (H4 clustered histone 6)
- HADHB (hydroxyacyl-CoA dehydrogenase trifunctional multienzyme complex subunit beta)
- HNF4G (hepatocyte nuclear factor 4 gamma)
- HNRNPL (heterogeneous nuclear ribonucleoprotein L)
- IGHM (immunoglobulin heavy constant mu)
- IL1RN (interleukin 1 receptor antagonist)
- IL22RA1 (interleukin 22 receptor subunit alpha 1)
- ISOC1 (isochorismatase domain containing 1)
- ITGA8 (integrin subunit alpha 8)
- ITPR1 (inositol 1,4,5-trisphosphate receptor type 1)
- KAT7 (lysine acetyltransferase 7)
- KDM6A (lysine demethylase 6A)
- KHDRBS3 (KH RNA binding domain containing, signal transduction associated 3)
- KIAA0319L (KIAA0319 like)
- LIMCH1 (LIM and calponin homology domains 1)
- LMX1B (LIM homeobox transcription factor 1 beta)
- MAP3K4 (mitogen-activated protein kinase kinase kinase 4)
- MELK (maternal embryonic leucine zipper kinase)
- MTERF3 (mitochondrial transcription termination factor 3)
- NOLC1 (nucleolar and coiled-body phosphoprotein 1)
- NPRL2 (NPR2 like, GATOR1 complex subunit)
- NUP188 (nucleoporin 188)
- PLEKHM1 (pleckstrin homology and RUN domain containing M1)
- PLS1 (plastin 1)
- PRAF2 (PRA1 domain family member 2)
- PRCP (prolylcarboxypeptidase)
- PROS1 (protein S)
- PRY (PTPN13 like Y-linked)
- PSMA7 (proteasome 20S subunit alpha 7)
- PTBP2 (polypyrimidine tract binding protein 2)
- RADX (RPA1 related single stranded DNA binding protein, X-linked)
- RENBP (renin binding protein)
- RETREG2 (reticulophagy regulator family member 2)
- RFPL3 (ret finger protein like 3)
- SDHB (succinate dehydrogenase complex iron sulfur subunit B)
- TAF7L (TATA-box binding protein associated factor 7 like)
- TMEM97 (transmembrane protein 97)
- UBQLN2 (ubiquilin 2)
- XK (X-linked Kx blood group antigen, Kell and VPS13A binding protein)
- ZNF443 (zinc finger protein 443)

Down-regulated or lower (108):
- HLTF (helicase like transcription factor)
- GFPT1 (glutamine--fructose-6-phosphate transaminase 1)
- NUP214 (nucleoporin 214)
- ZNHIT6 (zinc finger HIT-type containing 6)
- ERLIN1 (ER lipid raft associated 1)
- METRN (meteorin, glial cell differentiation regulator)
- CCHCR1 (coiled-coil alpha-helical rod protein 1)
- ABHD2 (abhydrolase domain containing 2, acylglycerol lipase)
- NUSAP1 (nucleolar and spindle associated protein 1)
- BRCA2 (BRCA2 DNA repair associated)
- H2AC11 (H2A clustered histone 11)
- TNPO2 (transportin 2)
- NTRK2 (neurotrophic receptor tyrosine kinase 2)
- FOXD3 (forkhead box D3)
- AMACR (alpha-methylacyl-CoA racemase)
- TCERG1 (transcription elongation regulator 1)
- BHLHE40 (basic helix-loop-helix family member e40)
- ADRA1A (adrenoceptor alpha 1A)
- KLF3-AS1 (KLF3 antisense RNA 1)
- TGFB1 (transforming growth factor beta 1)
- CTRL (chymotrypsin like)
- NUS1P3 (NUS1 pseudogene 3)
- MAPKAPK2 (MAPK activated protein kinase 2)
- ATP2A3 (ATPase sarcoplasmic/endoplasmic reticulum Ca2+ transporting 3)
- ZNHIT2 (zinc finger HIT-type containing 2)
- ZKSCAN5 (zinc finger with KRAB and SCAN domains 5)
- B4GALT1 (beta-1,4-galactosyltransferase 1)
- ADD3 (adducin 3)
- HRC (histidine rich calcium binding protein)
- CALB2 (calbindin 2)
- DCAF11 (DDB1 and CUL4 associated factor 11)
- EVA1B (eva-1 homolog B)
- FAM13A (family with sequence similarity 13 member A)
- ARID4B (AT-rich interaction domain 4B)
- RNH1 (ribonuclease/angiogenin inhibitor 1)
- ELAVL1 (ELAV like RNA binding protein 1)
- HLF (HLF transcription factor, PAR bZIP family member)
- DBI (diazepam binding inhibitor, acyl-CoA binding protein)
- GAPDH (glyceraldehyde-3-phosphate dehydrogenase)
- PPP1R13B (protein phosphatase 1 regulatory subunit 13B)
- DDX3X (DEAD-box helicase 3 X-linked)
- FBLN2 (fibulin 2)
- INPP5B (inositol polyphosphate-5-phosphatase B)
- KIF2C (kinesin family member 2C)
- CD86 (CD86 molecule)
- OR2W1 (olfactory receptor family 2 subfamily W member 1)
- PRR15L (proline rich 15 like)
- CRB1 (crumbs cell polarity complex component 1)
- RECK (reversion inducing cysteine rich protein with kazal motifs)
- IRF5 (interferon regulatory factor 5)
- COLQ (collagen like tail subunit of asymmetric acetylcholinesterase)
- CNMD (chondromodulin)
- DAXX (death domain associated protein)
- ANO10 (anoctamin 10)
- ZNF79 (zinc finger protein 79)
- ACVR1 (activin A receptor type 1)
- DSP (desmoplakin)
- H3C8 (H3 clustered histone 8)
- CSN1S1 (casein alpha s1)
- ARHGAP32 (Rho GTPase activating protein 32)
- SOX11 (SRY-box transcription factor 11)
- BBS4 (Bardet-Biedl syndrome 4)
- EPHB1 (EPH receptor B1)
- ZNF324 (zinc finger protein 324)
- COL4A6 (collagen type IV alpha 6 chain)
- ASGR2 (asialoglycoprotein receptor 2)
- ARID4A (AT-rich interaction domain 4A)
- USP6NL (USP6 N-terminal like)
- DCAF6 (DDB1 and CUL4 associated factor 6)
- EML3 (EMAP like 3)
- MMP1 (matrix metallopeptidase 1)
- DMAC2L (distal membrane arm assembly component 2 like)
- ELK4 (ETS transcription factor ELK4)
- PTPRA (protein tyrosine phosphatase receptor type A)
- ZNF783 (zinc finger protein 783)
- ATG9A (autophagy related 9A)
- ZNF787 (zinc finger protein 787)
- CREB3L1 (cAMP responsive element binding protein 3 like 1)
- CCDC121 (coiled-coil domain containing 121)
- CSK (C-terminal Src kinase)
- TMEM63A (transmembrane protein 63A)
- JPT2 (Jupiter microtubule associated homolog 2)
- CASP3 (caspase 3)
- TM4SF1 (transmembrane 4 L six family member 1)
- PAPPA2 (pappalysin 2)
- OXA1L (OXA1L mitochondrial inner membrane insertase)
- DCAF8 (DDB1 and CUL4 associated factor 8)
- IL16 (interleukin 16)
- ARL3 (ARF like GTPase 3)
- BABAM2 (BRISC and BRCA1 A complex member 2)
- GPAA1 (glycosylphosphatidylinositol anchor attachment 1)
- BTF3P11 (basic transcription factor 3 pseudogene 11)
- ZNHIT3 (zinc finger HIT-type containing 3)
- ALMS1 (ALMS1 centrosome and basal body associated protein)
- CTNND1 (catenin delta 1)
- ATP2B3 (ATPase plasma membrane Ca2+ transporting 3)
- HAO1 (hydroxyacid oxidase 1)
- CHD3 (chromodomain helicase DNA binding protein 3)
- GRIN1 (glutamate ionotropic receptor NMDA type subunit 1)
- NRIP1 (nuclear receptor interacting protein 1)
- PCM1 (pericentriolar material 1)
- GABRR2 (gamma-aminobutyric acid type A receptor subunit rho2)
- GH1 (growth hormone 1)
- C6orf62 (chromosome 6 open reading frame 62)
- KBTBD2 (kelch repeat and BTB domain containing 2)
- CDC14A (cell division cycle 14A)
- KCNK5 (potassium two pore domain channel subfamily K member 5)
- AMD1 (adenosylmethionine decarboxylase 1)
